Organism: Rattus norvegicus
Source: Enrichr library DrugMatrix
Set type: genes differentially expressed in rat or human cells and tissues after a compound
Resource: https://ntp.niehs.nih.gov/drugmatrix/

Up-regulated or higher (267):
Abcb10, Abhd8, Adap2, Adipor2, Adora3, Ahdc1, Akr7a3, Alad, Alcam, Apoa1, Apoa2, Araf, Atp2b1, Atp6v1a, Atp6v1c1, Bach1, Banf1, Bmpr2, Bola1, C13h1orf115, C9, Ca3, Ca5a, Camk2g, Capn15,
Carhsp1, Cblb, Cbll1, Ccnt2, Cdk19, Ceacam9, Cfl1, Chd7, Chst10, Cideb, Cisd1, Cisd2, Cisd3, Cldnd1, Clic2, Clp1, Cnot7, Copb1, Cops9, Copz1, Cpne3, Creg1, Csde1, Ctdsp1, Ctsl,
Cxxc5, Cyp2c6, Cyp51, Daam1, Dcxr, Ddc, Ddx24, Ddx6, Desi2, Dlc1, Dnajb9, Dnajc15, Dnajc3, Dnpep, Dyrk2, Echs1, Egfr, Egln1, Erlec1, Exosc4, F5, Faap24, Fabp1, Fam162a, Farsb,
Fcgrt, Foxa2, Fyttd1, G0s2, G6pc1, Gadd45gip1, Galnt2, Gc, Gda, Gga3, Ghdc, Glod5, Glul, Gnmt, Gpr21, Gsta2, Hddc2, Hmga2, HSD3B, Hspa5, Hspa8, Ibsp, Id2, Idi1, Ikzf5,
Inmt, Ints13, Irf2bpl, Isg20l1, Jade1, Jmjd1c, Katnbl1, Kcna2, Kcnt1, Kdm5b, Klf9, Kmt2b, Lamp1, Lamtor2, Lias, Lman1, LOC100125365, LOC682217, Lrig3, Lrp6, Maf, Man2a1, Med1, Mef2a, Mgst1,
Mif, Mmp2, Mpp1, Mrpl18, Mrpl28, Mrpl43, Mrpl45, Mrps5, Msl2, Mtarc2, Mtdh, Mxd4, Naxe, Ncoa1, Ndufa3, Ndufa5, Ndufb11, Ndufb8, Ndufs2, Nf1, Nfib, Nlgn2, Nme2, Nus1, P2ry2,
P4ha2, Pabir1, Palm2akap2, Park7, Pcmtd2, Pdlim1, Pdlim5, Pecr, Pemt, Pex19, Pgap2, Pklr, Plpp3, Pc, Polr2i, Popdc2, Ppp1ca, Ppp3ca, Prelid1, Prkar2a, Prodh2, Prph, Psma4, Psma6, Psmb10,
Psmb3, Psmd4, Psme1, Pts, Pum1, Pxmp4, Qki, Rab8b, Rabl6, Rarres2, Rcor1, Rfx1, RGD1561181, RGD1563521, RGD1564906, RGD1565157, Rita1, Rnase4, Rnls, Rpl12, Rpl21, Rpl23, Rpp25l, Rps10, Rps15,
Rps19, Rrp7a, Rxrg, S100a16, Sars1, Scn4a, Secisbp2l, Selenoi, Serpina3c, Serpini2, Sert1, Sertad2, Slc17a5, Slc25a30, Slc38a4, Slc40a1, Slc4a4, Smad5, Sod1, Spop, Spp2, Sppl2a, Srd5a1, Srrm2, Stac3,
Stat3, Stt3b, SULT1C1, Tacr1, Tcf4, Tfg, Timm13, Tln2, Tmed9, Tmem205, Tmem256, Tmem263, Tmem50a, Tnpo3, Tob2, Tor1aip1, Tpp1, Tpt1, Trnt1, Trrap, Tsc22d4, Ttc13, Tubb4b, Txnip, Tyrobp,
Ube2b, Ube2g2, Ube2r2, Ubl3, Ubl4a, Uqcc2, Uqcrh, Utp3, Vamp4, Vps51, Wbp1l, Wdfy1, Wdr37, Zdhhc20, Zfhx4, Zfp36l1, Znrf1

Down-regulated or lower (333):
A2m Aadac Abcb11 Abcc6 Abhd14b Acaa1b Acaa2 Acadl Acadm Acads Acox1 Acox2 Acsl1 Acsl4 Adh1c Adi1 Adtrp Ahcy Aifm1 Akr1c14 Akr1d1 Alb Aldh3a2 Aldh6a1 Amacr
Ang Anxa1 Aox1 Apcs Apoa5 Apoe Arf5 Asgr1 Tat Atp5f1a Atp5f1c Atp5f1d Atp5mc1 Atp5mc2 Atp5mc3 Atp5pb Atp5po Azgp1 Baat Babam2 Bckdhb Bet1 Bsg Btf3 C18h18orf32
C1h11orf58 C3 C4bpa C4bpb Cbs Ccdc47 Cd302 Cdc50a Cdo1 Cdv3l1 Cept1 Ces1c Cfi Chpt1 Ciao2a Cldn3 Clu Cmbl Cmpk1 Comt Cox5a Cox7b Cp Cpb2 Cpn1
Cpq Crem Crot Csad Csrp1 Cth Ctsc Cxcl12 Cycs Cyp1a2 Cyp2c11 Cyp2c22 Cyp2e1 Cyp3a18 Cyp3a23-3a1 Cyp4f6 Decr1 Dgat2 Dhtkd1 Dio1 Dmgdh Dnaja2 Uox Dpyd Dpys
Dram2 Dstn Dusp3 Ebp Eci3 Eef1b2 Ehhadh Ei24 Eif2s1 Eif2s2 Eif4a1 Eif5 Emc3 Ephx1 Ephx2 Erlin1 Ethe1 Fabp7 Fads1 Fads2 Fah Fasn Fbp1 Fbxw5 Fetub
Fndc3a Ftcd Fth1 Gabarap Gamt Gcgr Gckr Gclc Gdi2 Gemin6 Gjb1 Gls2 Gnpnat1 Grpel1 Gstm1 Gusb Hacl1 Hadh Hadhb Herpud1 Hp Hprt1 Hrg Hsd17b10 Hsd17b2
Hsd17b6 Hsd3b7 Hspb8 Hspe1 Iah1 Insig2 Isoc2b Itih3 Itih4 Khk Pnp Klkb1 Kynu Lcat Ldha Ldhal1 Lipc Lmbrd1 LOC120101643 Lrp1 Ltap1 Mal2 Maob Mbl1 Mdh2
Mgat1 Mpc1 Mpnd Mpst Mrpl32 Mrpl9 Mrps23 Mrps33 Mrps7 Msrb1 Mst1 Mtch2 Myh9 Nap1l4 Ndfip1 Ndufb10 Ndufv2 Nfe2l2 Ninj1 Nit2 Nnt Npm1 Nr1h3 Nubp1 Nudt4
Nupr1 Oaf Oas1k Orm1 P4hb Pah Pbld1 Pcca Pccb Pck1 Pdia3 Pdia4 Perp Pfdn5 Pgap6 Pgk1 Pgrmc1 Phb2 Pigr Pitpnb Plbd2 Plg Pmpca Pon1 Pon2
Ppa1 Ppcs Ppif Ppp2ca Prdx1 Prdx2 Prdx4 Prg2 Prkd3 Psma1 Psmb4 Psmc2 Pttg1ip Rab5if Rack1 Rad23b Raly Rbm39 Rbm8a Rbp1 Rcbtb2 Reep6 Retsat RGD1565889 Rida
Rnf130 Rpl10 Rpl10a Rpl29 Rpl32 Rpl6 Rps11 Rps17 Rps20 Rpsa S100a9 Sar1b Sc5d Scarb1 Sccpdh Scp2 Sdf4 Sdhd Sds Sec11a Sec22b Sec23b Selenbp1 Selenof Selenop
Selenow Serf2 Serp1 Serpina11 Serpina3m Serpina3n Serpind1 Serping1 Shmt2 Sigmar1 Slc10a1 Slc19a2 Slc25a10 Slc25a3 Slc27a2 Slc37a4 Slc6a13 Slco2b1 Smim14 Smim7 Snw1 Sparc Srsf5 Stap2 Suclg1
Sult1a1 Sult1e1 Sult2a1 Tbce Tfrc Timm23 Tm4sf4 Tmbim6 Tmed2 Tmem14c Tmem150a Tmem176a Tollip Tprg1l Tram1 Trir Tsc22d1 Tspan12 Txn1 Txndc12 Txndc15 Uba2 Ugp2 UGT1A6 Ugt2b15
Upb1 Uqcrc2 Uso1 Vkorc1 Vmp1 Vps25 Vtn Yipf1

Gene list: Meloxicam-6 mg/kg in Corn Oil-Rat-Liver-5d
